Organism: Homo sapiens
Source: Enrichr library LINCS L1000 Chem Pert
Set type: genes differentially expressed after treatment with a drug or compound
Resource: https://clue.io/

Up-regulated or higher (35):
CD84, DCTN5, ATXN2L, ENDOU, EIF3G, FRS2, CBX8, ERG, ACTG1, PRKAR1B, ATP6V1C1, KEAP1, ASB4, CASP6, BCS1L, ELP4, RAD50, CGREF1, B4GALT3, KARS1, CEBPD, DNAH3, ALDH7A1, HESX1, PKP3,
CTNNAL1, ARMH3, CYP2A7, PRKAR1A, ETS2, ARTN, HRH3, ATP2B1, ABCB6, CLASP2

Down-regulated or lower (51):
ACTL7A ADARB1 ALX3 ANAPC5 AREG ATP2A3 ATP5F1D BRAP BRD3OS CACNA1I CALU CASKIN2 CDC14A CLDN7 CLEC16A COPS7B CXXC1 CYCS CYP2A7P1 DDX28 DTNA GAPDH HAVCR1 HUNK IGFBP1
IGFBP2 KCND2 KLHL26 KRT19P2 LAMB4 NFIB NOX4 NR0B1 NR0B2 NR4A3 NRIP3 NRP1 OR10J1 OXA1L PDIA6 PIGF PLSCR2 PPFIBP2 PPIA PTK2B PTPN21 PTPRJ RFPL2 SLC29A1 TMEM106C
USP7

Gene list: CPC002 HCC515 24H-sinensetin-10.0
